Gene list: polycystic ovary syndrome DOID-11612 human GSE10946 sample 825
Species: Homo sapiens
Database: Enrichr library Disease Perturbations from GEO
Study: GSE10946
Set type: genes differentially expressed in disease samples or models against controls
Resource: http://www.ncbi.nlm.nih.gov/geo/

Up-regulated or higher (320):
SACM1L, SMIM14, FICD, H2AC8, SLC35G2, TNFAIP3, GBP3, PLPP5, LOC100132884, ADORA2B, C1RL, PLOD2, PLAAT5, DRC8, LUM, STAR, MRO, BASP1, H1-2, UMAD1, LINC00623, LOC100289361, CCDC3, RPS27L, SDF2L1,
GLIPR1, GPR158, LNPK, COX6C, BNIP3, KL, SLC46A2, H2BC21, LGALS12, APOO, MMD, DNAJB11, HECW2, CYB561A3, TGFBR3, DCPH1, LYPLAL1, CA2, OSBPL6, ATP6V0A4, TNFSF10, SURF4, CHST7, LOC158402, GAP43,
ANGPTL4, HAL, MGST1, SHISA6, TCN1, BLOC1S5, APTR, RGS5, TFPI, ERO1B, PTTG1, ANGPTL1, PLGRKT, TFPI2, TMEM45A, FAM124B, H2AC11, AOC3, MTCP1, TCTA, SEC61G, DUOXA2, HSD3B1, PBK, PTGES,
LOC283357, NNMT, TLR3, COL5A2, MIR22HG, LINC01588, PSMD12, EREG, NCEH1, ULBP2, LOC100507025, ZBED5-AS1, LGALS1, EFNB2, COMMD8, TXNDC9, SEMA3A, C1QTNF1-AS1, SNAI2, LOC728819, HLA-DPA1, MINPP1, CEBPB, NIPSNAP3A, TMEM164,
NFKBIZ, LINC00467, POP5, GPR160, CAVIN3, PIGP, H2BC4, SYTL2, MT1M, NFE2L3, ZNF667-AS1, CELA2A, H2AC19, ENPP3, PTGFR, LOC100506748, UNC50, TTC32, AGPAT5, NRIP3, SPARCL1, EFHB, DIRAS3, NPY1R, IMPA1,
KCND2, HSPA5, BDKRB2, DNAJC3, MEIS2, BIRC3, HLA-DRB3, COL1A2, SPA17, FAIM, AMDHD1, COXFA4L3, ANGPT2, LOC100507328, GXYLT2, SERPINB2, DGAT2, KLHL4, STC1, LOC100507376, MGP, EPYC, LOC439911, LHCGR, BET1,
AADAC, SPCS3, HBB, TP53RK, TMEM167A, VCAM1, MAP3K8, LYSET, NHS, ARHGAP42, PTS, GCNT1, EEIG2, LOC100507265, TMED7, SHC4, TYRP1, CRYBG1, IL7R, PTX3, FHDC1, PAX8-AS1, COMMD3, HIGD1A, THBS2,
CSTF2T, GPR34, WNT5A, NID2, EPSTI1, MNDA, LOC100507039, GLRX, SOST, SPTSSA, NPY5R, PAPPA, TXN, TMEM14C, DHRS9, CXCL8, TNFSF13B, SAXO2, ANXA10, GCH1, IFIT1, CMC4, RBMS1, CCNA1, HMGN2P46,
SPRTN, RYR3, C6orf120, BICDL2, H2BC12, GFPT2, EFEMP1, RBX1, PANX1, PRKCH, SLC7A2, CIAO2A, FDX1, ARHGEF3, PTGER2, CXCL5, LTA4H, SLC31A2, C3, LINC00622, CHAC2, LOC100506189, TSPAN8, PORCN, BTC,
LACTB2, FAM229B, H2BC9, HEATR5A, LAP3, HAPLN1, TSLIG1, IL6, SNX10, HSD11B1, ABHD13, LOC100505490, CDKN3, HAT1, PODXL, CACNA2D1, CLIC5, TMED7-TICAM2, LOC100506979, TOB1, NAT1, DPH3, GALNT15, RRM2, PPBP,
LOC100506935, ABCG2, ACE2, MIX23, LRIG3, AOC2, ADAMTS3, CTHRC1, GRAMD2B, ZNF674-AS1, LOC728613, CCL2, LOC100287628, MIR155HG, CHN1, MRAP, SNHG19, GPM6B, SRGN, SLC35B1, H2BC5, EMX2, ARRDC4, MND1, ABCD3,
IL33, RAB5IF, PSMC2, GBP2, SLC7A5, CYTOR, CACHD1, SDHAF3, CXCL6, SERPINB9P1, IL18RAP, EPR1, H2BC6, CXCL1, TPK1, LOC100128737, LOC100272217, FLJ36848, ANXA3, MANF, CCL20, SPHAR, ARRDC3, SMIM30, HLA-DQB1,
CHST11, SPPL2A, PGRMC1, SLC2A10, LRRN3, H3C10, TSPAN12, LOC100288985, H2BC12L, COQ2, SCOC, H2AC6, EDEM3, TPST1, LOC100507239, HMMR, DLGAP5, LOC100133583, MPHOSPH6, NIM1K

Down-regulated or lower (280):
ACBD3, ACD, ACOXL, ACTA1, ACTN4, ADA2, AGAP4, AGPAT4, AHRR, ALKAL2, ANAPC4, ANKRD20A9P, ANKRD36B, ANXA6, AP1G2, APPL2, AQP2, ARG2, ARL17B, ARSA, ASS1, ATP8B1, C14orf132, CACNB3, CADM1,
CALHM2, CAMTA2, CCDC183, CCDC74B, CCDC80, CCNB1IP1, CDK10, CDKN1C, CEACAM21, CHGB, CHODL, CLDN11, CLK1, CLK2, COL11A1, COL15A1, COL4A2, COL6A2, COLEC11, CPNE2, CPXM1, CRHBP, CRIPTO3, CSDC2, CYP2B6,
DAAM1, DACT1, DBNDD2, DDR1, DIRAS1, DLK1, DUXAP9, EFHD1, EGR3, EPB41L4A-AS1, FAM193A, FAM47E, FAM50A, FAM78A, FANK1, FBLN2, FBXL7, FERMT2, FLNA, FNDC1, FSHR, G6PD, GAD1, GADD45A, GAS6,
GEM, GJA5, GLB1L2, GLDN, GMPR, GNLY, GPAT3, GPC5, GPR63, GPX3, GREM1, GSTM2, GTF2F1, GTF2H3, GTF2H4, GUCY1A2, HAUS7, HDAC5, HDHD3, HERC2P9, HEY2, HGS, HOOK2, HSPA1B, IMPA2,
INHBB, INTU, JUP, KANSL1, KIF7, KISS1R, KLHDC8A, KLHL24, LAMB2, LGMN, LHFPL2, LIAS, LIMS2, LINC00648, LINC00937, LINC01002, LINC02381, LIPG, LMBR1L, LOC100128416, LOC100131541, LOC100134822, LOC100272216, LOC100288656, LOC100289058,
LOC100291393, LOC100507248, LOC100507281, LOC285074, LOC389765, LOC399491, LOC728061, LOC729732, LRRC3B, LRRC8C, LY6E, LY75, MAD1L1, MAGED4B, MARK4, MCM2, MCM5, MCM7, MED24, MEX3B, MFAP2, MGC12488, MIR570HG, MLC1, MNS1,
MTTP, MYO18A, MYO6, NBPF9, NDRG4, NLRP2, NME4, NPIPB5, NPTN-IT1, NQO2, NT5E, NUP210, OPLAH, ORC6, OXTR, PALLD, PARD3, PDP2, PELI2, PEX6, PI4KA, PILRB, PKD1P1, PKN1, PLAT,
PLD3, PLEKHA7, PLEKHH1, PLEKHO1, PLTP, PMAIP1, PMM1, PNPLA6, POLD1, POMZP3, PPP1R13B, PPP1R13L, PPP1R15A, PPP1R18, PPT2, PRAG1, PRICKLE1, PRKAB2, PRKCSH, PRR5-ARHGAP8, PRSS23, PRSS35, PTCHD1, PWRN1, RASA2,
RBM6, RBPMS2, RGPD5, RHBG, RNF182, ROBO3, RPRM, RPS16P5, SAT2, SATB1, SCG5, SDHAP1, SDHAP2, SEMA6A, SETD2, SETP4, SGCG, SLC1A6, SLC20A1, SLC27A6, SLC44A2, SLC44A5, SLC4A2, SLC7A3, SMAD7,
SMAGP, SNHG17, SOWAHC, SOX4, SPATA20, SPHKAP, SULF2, SV2A, SYBU, SYNGR3, TAF1A, TAF5, TBC1D3H, TCIRG1, TGFB1I1, TMEM176A, TMEM178A, TNNT1, TOX2, TP53TG3B, TPD52L1, TPM4, TRIB2, TSPAN7, TWIST1,
TXNDC16, UBE2E2, UBE2M, UNC5B, USP21, USP35, UTP20, VPS51, WASH2P, WASH3P, WIF1, WIPF3, WLS, ZBTB16, ZDHHC8BP, ZFPM2, ZNF136, ZNF195, ZNF232, ZNF285, ZNF300, ZNF385B, ZNF423, ZNF431, ZNF512B,
ZNF514, ZNF532, ZNF665, ZNF692, ZP3
